Set: Alectinib
Species: Homo sapiens
Database: Enrichr library Proteomics Drug Atlas 2023
Set type: proteins whose abundance changes after treatment with a compound
Resource: https://www.nature.com/articles/s41587-022-01539-0

Up-regulated or higher (142):
- ABHD2 (abhydrolase domain containing 2, acylglycerol lipase)
- ABHD4 (abhydrolase domain containing 4, N-acyl phospholipase B)
- ADM (adrenomedullin)
- AEN (apoptosis enhancing nuclease)
- APOB (apolipoprotein B)
- APOE (apolipoprotein E)
- APOL2 (apolipoprotein L2)
- ARG2 (arginase 2)
- ATF3 (activating transcription factor 3)
- BAG3 (BAG cochaperone 3)
- BCL3 (BCL3 transcription coactivator)
- BRF2 (BRF2 general transcription factor IIIB subunit)
- C1GALT1C1 (C1GALT1 specific chaperone 1)
- C1QTNF3 (C1q and TNF related 3)
- C4BPA (complement component 4 binding protein alpha)
- CARHSP1 (calcium regulated heat stable protein 1)
- CC2D2A (coiled-coil and C2 domain containing 2A)
- CCDC158 (coiled-coil domain containing 158)
- CCN1 (cellular communication network factor 1)
- CCNF (cyclin F)
- CD63 (CD63 molecule)
- CKS2 (CDC28 protein kinase regulatory subunit 2)
- CLDN3 (claudin 3)
- CLK1 (CDC like kinase 1)
- CLK4 (CDC like kinase 4)
- CPA4 (carboxypeptidase A4)
- CREBZF (CREB/ATF bZIP transcription factor)
- CRIM1 (cysteine rich transmembrane BMP regulator 1)
- CYP4F11 (cytochrome P450 family 4 subfamily F member 11)
- CYP51A1 (cytochrome P450 family 51 subfamily A member 1)
- DDX60 (DExD/H-box helicase 60)
- DOHH (deoxyhypusine hydroxylase)
- DUSP5 (dual specificity phosphatase 5)
- EID2 (EP300 interacting inhibitor of differentiation 2)
- EPM2AIP1 (EPM2A interacting protein 1)
- F5 (coagulation factor V)
- FBXO44 (F-box protein 44)
- FBXW7 (F-box and WD repeat domain containing 7)
- FBXW8 (F-box and WD repeat domain containing 8)
- FGD6 (FYVE, RhoGEF and PH domain containing 6)
- FGFBP1 (fibroblast growth factor binding protein 1)
- FNBP4 (formin binding protein 4)
- FOSB (FosB proto-oncogene, AP-1 transcription factor subunit)
- FOSL1 (FOS like 1, AP-1 transcription factor subunit)
- FTL (ferritin light chain)
- GCLC (glutamate-cysteine ligase catalytic subunit)
- GEM (GTP binding protein overexpressed in skeletal muscle)
- GRAMD2B (GRAM domain containing 2B)
- HIVEP1 (HIVEP zinc finger 1)
- HMGCR (3-hydroxy-3-methylglutaryl-CoA reductase)
- HMOX1 (heme oxygenase 1)
- IFIT3 (interferon induced protein with tetratricopeptide repeats 3)
- IFNGR1 (interferon gamma receptor 1)
- IQCB1 (IQ motif containing B1)
- IRAK2 (interleukin 1 receptor associated kinase 2)
- IRS2 (insulin receptor substrate 2)
- ISG15 (ISG15 ubiquitin like modifier)
- ITPRIPL2 (ITPRIP like 2)
- JUN (Jun proto-oncogene, AP-1 transcription factor subunit)
- KLHL21 (kelch like family member 21)
- LAMB3 (laminin subunit beta 3)
- LAMC2 (laminin subunit gamma 2)
- LAPTM4A (lysosomal protein transmembrane 4 alpha)
- LATS2 (large tumor suppressor kinase 2)
- LINS1 (lines homolog 1)
- LPIN1 (lipin 1)
- LYPD3 (LY6/PLAUR domain containing 3)
- LZTS1 (leucine zipper tumor suppressor 1)
- MAGEF1 (MAGE family member F1)
- MAP2 (microtubule associated protein 2)
- MLF2 (myeloid leukemia factor 2)
- MSMO1 (methylsterol monooxygenase 1)
- MYH8 (myosin heavy chain 8)
- MYO15A (myosin XVA)
- NAV3 (neuron navigator 3)
- NBR1 (NBR1 autophagy cargo receptor)
- NCOA4 (nuclear receptor coactivator 4)
- NDFIP1 (Nedd4 family interacting protein 1)
- NDFIP2 (Nedd4 family interacting protein 2)
- NFE2L2 (NFE2 like bZIP transcription factor 2)
- NR4A1 (nuclear receptor subfamily 4 group A member 1)
- NR4A2 (nuclear receptor subfamily 4 group A member 2)
- NUMBL (NUMB like endocytic adaptor protein)
- OASL (2'-5'-oligoadenylate synthetase like)
- PAH (phenylalanine hydroxylase)
- PLA2G6 (phospholipase A2 group VI)
- PLEKHB2 (pleckstrin homology domain containing B2)
- PLPP3 (phospholipid phosphatase 3)
- PREX1 (phosphatidylinositol-3,4,5-trisphosphate dependent Rac exchange factor 1)
- PTBP1 (polypyrimidine tract binding protein 1)
- PTBP2 (polypyrimidine tract binding protein 2)
- RAB40C (RAB40C, member RAS oncogene family)
- RELB (RELB proto-oncogene, NF-kB subunit)
- RNF115 (ring finger protein 115)
- RNF26 (ring finger protein 26)
- S100A5 (S100 calcium binding protein A5)
- SAMD9 (sterile alpha motif domain containing 9)
- SAYSD1 (SAYSVFN motif domain containing 1)
- SERPINE1 (serpin family E member 1)
- SESN2 (sestrin 2)
- SF3B4 (splicing factor 3b subunit 4)
- SLC10A4 (solute carrier family 10 member 4)
- SLC35B1 (solute carrier family 35 member B1)
- SLC38A12 (solute carrier family 38 member 12)
- SLC49A4 (solute carrier family 49 member 4)
- SLC5A3 (solute carrier family 5 member 3)
- SPICE1 (spindle and centriole associated protein 1)
- SQLE (squalene epoxidase)
- SQSTM1 (sequestosome 1)
- SRXN1 (sulfiredoxin 1)
- STC2 (stanniocalcin 2)
- TACSTD2 (tumor associated calcium signal transducer 2)
- TAX1BP1 (Tax1 binding protein 1)
- TCOF1 (treacle ribosome biogenesis factor 1)
- TIGD1 (tigger transposable element derived 1)
- TLE5 (TLE family member 5, transcriptional modulator)
- TMEM59 (transmembrane protein 59)
- TMPPE (transmembrane protein with metallophosphoesterase domain)
- TNFSF9 (TNF superfamily member 9)
- TOB1 (transducer of ERBB2, 1)
- TOR1AIP2 (torsin 1A interacting protein 2)
- TRAF3 (TNF receptor associated factor 3)
- TRAF3IP2 (TRAF3 interacting protein 2)
- TRIB1 (tribbles pseudokinase 1)
- TRIM68 (tripartite motif containing 68)
- TRIML2 (tripartite motif family like 2)
- TSPAN3 (tetraspanin 3)
- TSPAN5 (tetraspanin 5)
- TTC17 (tetratricopeptide repeat domain 17)
- UBE2Q2 (ubiquitin conjugating enzyme E2 Q2)
- UBQLN2 (ubiquilin 2)
- UPP1 (uridine phosphorylase 1)
- VIM (vimentin)
- WDR5B (WD repeat domain 5B)
- XBP1 (X-box binding protein 1)
- ZFP36 (ZFP36 zinc finger CCCH-type)
- ZFP62 (ZFP62 zinc finger protein)
- ZNF451 (zinc finger protein 451)
- ZNF697 (zinc finger protein 697)
- ZSCAN25 (zinc finger and SCAN domain containing 25)
- ZSWIM1 (zinc finger SWIM-type containing 1)
- ZSWIM7 (zinc finger SWIM-type containing 7)

Down-regulated or lower (148):
ABHD14B, ACD, ANTKMT, AP5B1, APEH, ARHGEF19, ARHGEF40, ARL6IP4, ARRDC1, ASIC1, ASL, ATP2A1, AXL, BAIAP2, BBS1, BCL2L12, BCLAF1, CBLC, CCDC14, CCDC34, CDCA3, CELSR3, CEP95, CLCN5, CUL9,
CYBC1, CYLD, DCBLD2, DDX46, DGKQ, DHRS11, EFCAB14, EGFL7, ENO1, EPN3, ESCO2, FADS3, FBXL6, FBXW5, FPGS, FURIN, FZD6, GALT, GAS2L1, GLI4, GPSM1, GRID1, GRK6, ISOC2, ITGB4,
JAK2, JPT1, KIF20B, KLK6, KRTCAP3, KSR2, LRRC45, MAP3K6, MICAL1, MICALL2, MISP3, MLXIPL, MRC2, MRM1, MT2A, MUTYH, MYL3, MYRF, NADK, NAGS, NAT14, NEIL1, NISCH, NR2C2AP, OBSL1,
ODF2L, OSBPL7, PCNX3, PDSS1, PJA2, PKMYT1, PKN3, PLXNA3, POF1B, POLL, PRIMPOL, PRR14, PTOV1, PYCR1, RAB3GAP2, RASAL1, RETSAT, RMDN2, RMDN3, RPGRIP1L, RPL22L1, RSRC1, RTN4RL2, SCAP, SEMA3F,
SFSWAP, SIMC1, SIX5, SLC1A1, SLC38A10, SLC6A9, SLCO4A1, SLX4, SNPH, SON, SORL1, SORT1, SP140, SPAG7, SPRYD3, SRA1, SRRM2, SSNA1, STAT2, STRADA, STX10, SYNE4, SYTL1, TEDC2, TEX30,
TGFB1, TIMM10B, TMEM129, TMEM248, TNFRSF6B, TNS4, TONSL, TRIM65, TRPT1, TTC31, UBXN6, UGGT2, UNC13D, USP53, WDR24, XYLT2, YDJC, ZC3HAV1, ZKSCAN2, ZNF280D, ZNF483, ZNF511, ZNF580
